# GSE97352 3 V 2 DASATINIB HUMAN

Organism: Homo sapiens
Source: Enrichr library RummaGEO DrugPerturbations 2025
Set type: genes differentially expressed after treatment with a drug or compound
Resource: https://rummageo.com/

Up-regulated or higher (1301):
STK36 VPS37A VWA5A PDGFRB PLXNB3 EGFL7 SH2D3A MMP11 BMPR2 VPS33B CHRNA1 OCIAD1 TNFRSF9 PRAF2 CTNNA2 KDR GNAI2 GSK3B FBXL12 AHNAK2 AGER NALF1 AOPEP NAA80 RPL22L1
CD79A SPRY2 TMEM94 H2BC12 NLGN3 PRMT2 PRAG1 FAM86B2 PBDC1 FBXO32 TBKBP1 CYFIP2 FOS ZNF827 ENGASE TPM4 ARLN SLC2A11 TRAF1 H2BC5 CD59 ZNF69 CCL3 MPZ MGAT5
IPCEF1 SATB2 LRRC73 NIPSNAP1 RFXANK SLC66A3 UBC RHOC UBE2Z DHRS12 CACNA2D4 RBKS UGP2 RAPGEF1 VASP SMARCD3 UNC5B HSD17B11 SPRED1 ANKRD34A ADAM19 GRAP2 IVD FOXF2 WDR81
FBXO27 EFNA4 RGS2 PROKR1 S100A11 FAM229A KIAA1217 FAM110D ABTB1 FES FRMD8 ALPK1 DOC2A ERP27 CACFD1 LRRK2 CD180 YPEL2 PLEKHF2 LZTR1 BTG1 MEI1 MXD4 KCTD21 STXBP2
CAPN13 LGALS1 SERPINF1 PLB1 RTN2 TRIM22 RFX6 RAPGEFL1 SAT2 SREBF2 CNRIP1 CADM2 MUC1 EVL SLC50A1 OR52N2 P2RY14 SMC6 TMSB10 CBLN3 TCF7L2 PCCB DNAJB5 RPL13A ESRRA
ZNF516 NT5E MACROD2 IGF2R RAC2 NGFR NHLRC4 PSD4 TNR ACAA1 PAQR6 CAPN12 ZNF490 NRBP2 TBC1D3L ZFP36L1 PLGLB1 SELENOW TNFSF9 APLF TUBB4A C20orf96 CTC1 SCAF1 CLYBL
RASSF10 LRCOL1 RAB17 ICAM3 RNF122 NCAPG RNF123 MYOM1 RPAIN PGAP3 ABHD4 CACNB1 SERPINB8 SRPK3 TMC6 MYADM SLC6A20 PLD3 TRANK1 FADS2 TNK1 ABCA7 PKDCC BMPR1A TOB1
CNOT8 BAIAP2L1 LY6G5C RHBDL1 UBE3B AKAP13 FAM107B GXYLT1 IL12RB1 CTSG ARAP1 RB1CC1 ZNF784 PCDHGA2 IFT172 CMC1 TBC1D25 PCDHGC3 KDM6B TBC1D2 PCNX2 SOCS3 KCNJ15 LENG9 H3C7
TMIGD3 ARSD SELENOM NRBP1 GSTK1 ESPNL BBC3 BNC2 AGPAT1 ITGA5 PRKCG GRK4 GPR173 ERCC5 MRPL33 NPC1 CDC37 ACOT13 TSPYL4 CYSRT1 LRP12 ZNF84 ERMAP SSC5D ITGA4
ANKZF1 SPINT1 OST4 FAM117A C2CD4C TOX4 WHAMM WDR26 EVI5L NOX3 GPR65 FOSB ARPC2 FBXO46 TRPC4 MARCHF2 CYP24A1 PCSK4 CUL7 ESM1 SEMA3B SGCE C8orf58 ANKRD65 HEPH
LY9 ARSA UNC119 WDFY4 ZNF300 JAK3 ARHGEF9 EME2 GREM2 SORCS2 PIGQ FOSL2 SEMA4B PPP1R15A RNF130 LAMA2 SH3BGRL CACUL1 WIZ CCAR2 SLC35E2B EYA4 SLC2A5 KMT2E SEMA6C
FNDC5 HAVCR2 ABCC5 SDCCAG8 GPR137C NMRK1 WDR83OS SORT1 TXNRD2 TLR4 MSL3 TSC22D3 RASSF4 ZC3H12D MICALL1 EFNB2 AKNA FSD1 MFGE8 CTSB CTSC PDE1B CAMSAP2 PRAM1 ASAH1
SHFL SUOX TRIB1 METAP2 APOBR CISH KMO TRPM2 PARP10 DNAJB6 IFT81 RGS18 APBB3 FAT1 THSD7B PARP8 FAM53C RERE FNBP1 ARFGAP2 FAM234A MSGN1 CRTC2 SAP25 NCKAP5L
IRGQ SYNGAP1 CSNK1E FRAT1 CASP9 UNC13D MST1R TOLLIP PLEKHM1 USP20 FIG4 SESN3 SNTG1 MAPK8IP3 SLC2A3 MYO9B NFE2L1 PDE4D INTS9 ZSWIM4 BRIP1 CRYBB1 C11orf21 COLEC10 MDH1
ANKFN1 BCLAF3 PLEKHO1 ISY1-RAB43 MFHAS1 MS4A14 SBK1 CDC42EP3 TESC IP6K2 GJA4 H6PD RREB1 RARG CD72 ZSWIM8 CRTC1 BMAL2 OCIAD2 DELE1 CYSLTR1 N4BP3 KCNN4 ZBTB4 GABARAPL1
PRKAG2 MCF2 DNAAF9 GLIPR1 SLC25A29 DECR1 CSRNP3 DACT1 CCDC184 LTA ACP2 ARHGEF25 SOS2 TIGAR HLX BAZ2B SOS1 HSPB7 WDR11 THSD4 ZNF280D HDAC10 KCNMB3 TNNT1 WDR45
SYT1 FCGR2B GPRASP1 DHRS1 MXRA8 PLOD3 NBDY SMIM44 CHMP7 BSDC1 NANOS3 ARID4A C3AR1 INHBE ABI3 SYT5 ADGRL1 RETREG3 ICAM2 TRAPPC12 ADCK5 SIX5 CD276 FXYD5 GRINA
SPATA31H1 MFAP3L LRRC41 DNAJC10 CNTNAP3 ZYX NIN PXDN LPXN ABI1 TBC1D17 ZNF561 ZBTB7B TXN2 LZTS3 PLEC FMNL1 TRAF3IP3 ZNFX1 RGS1 SPNS1 ATG2A CORO1B AKR1C4 ZNF737
NOL6 LGALS3BP TRIM66 MYT1L C3orf18 ZNF862 MS4A1 PON2 NDUFS5 DTX3 MYO1E THBS3 HSPG2 GIPC1 ATP8A1 LIMD2 STAT6 TTYH1 KCNMB1 CTSO GABRA1 SECISBP2L PRPH2 PTPRS FBXW4
RRAS BCL2L1 ENTPD4 TTC24 EHD1 LPAR2 IQSEC2 MICALL2 FLT1 ST8SIA6 PNMA1 ACBD4 SLC38A12 DBT CEP170B SDSL ALOX5AP MAP3K9 MYL6 F11R KCTD11 STAT2 FGD3 CAPNS1 MAN1B1
FAM241A CSRNP2 PCYOX1 MYO1F FBXO44 YJEFN3 LASP1 OS9 TMT1A SLC52A1 EIF3F SH3BP5L RGS3 ATOSB GMPR DUSP12 RTN4R PBX4 C16orf54 IDS ADCY4 SUPT6H ARHGEF2 SGK1 PRR29
SH3PXD2A SKIL NTRK1 UBE2H SARAF CD86 VIPAS39 ABAT GARRE1 C2orf81 ARHGAP9 SMIM14 PCTP BCAT2 TMEM63B APOBEC3C ZSCAN20 MZF1 ID3 LMNTD2 MARF1 REEP4 MAPRE3 MTCH1 LTBP4
KCNA5 CNTNAP2 MMP2 CNTNAP1 ARL9 MS4A4A WIPI1 RGS4 GLT8D1 GDF11 DNAI1 ARL6IP5 NAB2 PARD3B CALCOCO1 RORB INTS3 COL5A3 AKAP8L LMTK3 CACNG6 CYP4F3 SPTLC3 IL4I1 MAP3K12
AKAP9 NCSTN HDAC5 SLC12A9 FBXO2 FGF9 LIN7B TRIP6 RHOBTB1 NFKBID GAPT TUBA1C SREBF1 IZUMO4 SH3GLB2 RTN4RL1 GPR132 RNASET2 JAKMIP2 MED15 AGPAT4 CFAP70 ST6GALNAC4 SEPTIN2 MAP3K8
HBEGF KLRG1 MPG GRN CCDC9B CORO1A BCL9 PDLIM2 RIPK3 TRIM38 KIAA1671 ATPAF2 EHBP1L1 SHC3 CSRP1 ZER1 ERI1 TOP2B GZMB NCKAP1L GTF2I LZTS2 OTUB1 CALHM2 CYTH1
ACO2 CD33 SMUG1 FBXL20 CCNA1 SLC6A12 SLC43A2 ACTBL2 FUCA1 SRGAP1 IGSF8 VPS72 MAP6 CCDC78 PCYOX1L DCAF5 ADSS1 TBC1D10C MYL11 SIRT2 HGS JAM2 C2orf15 GRIK5 CHRNA6
ZMAT2 CC2D1B ARHGAP4 DGAT1 CXorf65 BMP2K HTR3A LLGL1 ZNF517 SLC4A3 MAPK10 PHEX SERPINH1 C11orf24 CNN2 GCGR CIART CSNK1D LENG8 PCYT1A AHDC1 LILRB2 SCPEP1 GPR153 SPRY3
ADCY6 ATG16L2 ORAI3 PLVAP AMBN AGAP2 WIPF1 PSD3 NCDN TMEM150A PLEKHB1 BPIFB1 RCOR2 RNASEH2A SFTPA2 IRF2BP2 MKRN1 BCL9L STK4 CD248 LRRFIP2 MAP4K2 KCNMB4 KLHL30 GAL3ST4
PIGB FURIN DECR2 RADIL NUDT22 ATP13A1 PHF19 SSBP4 TREML2 GLI1 GPC1 SPATA20 UBL5 TEC NME4 PPP1R10 MMP23B NME3 DNER ZBTB17 TMEM184B BAG3 STK17B GABARAP MAN2B1
TMSB4X RAB11FIP3 S100A4 NOVA2 NUDT18 ATP6AP1 DBNL SAMD10 SLC25A1 ABCC10 VAV3 ZNF444 GPX7 CHMP1B APBB1IP CREB3L4 TMEM71 KCNJ16 ZNF710 SHC1 VPS45 SACM1L PRDX5 JUND ANO8
ELL2 APOOL POLL JMJD1C CSPG4 ZNF558 PIKFYVE PGGHG BASP1 CIC PHC1 SMIM3 MGAT4B METTL22 H3-3B RNASEK LPIN1 NANOS1 RPL29 CERKL ZNF10 PER3 GPR174 ST6GAL1 ARX
ZFTRAF1 GBP2 DOCK4 ST6GALNAC6 UBL4A LPAR5 IQCN NAGK ING4 FRAT2 KIF21B GLI4 SPOCK1 PCMTD1 PLXNA3 DCHS2 OPN3 ANKS1B PHYKPL WBP1L RAB5B HAGHL WNT10B ARF3 ZNF362
ZBTB22 SLC4A7 CALML6 INO80B RNF24 TPT1 DISC1 PROX1 CYB5D2 ARHGAP25 FAM50A TSPYL2 MTMR7 PWWP2B TMEM53 DGKI PACS2 LYRM9 CD70 PACSIN1 SDF2 ULK1 RNF213 NDST2 PEG10
ENTREP3 MCAM PHF12 CHL1 SNPH IDUA P4HA1 TIMP1 CDPF1 DCLK2 BTG2 CHPF2 GPSM3 ATP5ME TCN2 NDUFA13 MORC3 YPEL3 IFI6 PRCP SEPTIN1 EXTL3 MTOR TRIM46 ADAMTS13
STIM2 KCNA6 SESN1 ST8SIA5 CCL1 EZH1 PCGF2 SLC16A3 PPAN-P2RY11 KRABD4 DCTN2 HSD11B1L KLC4 DUSP16 PSEN1 TMEM59 FBRS AACS RDM1 BOLA2B RXFP4 LASP1NB KIF25 ENTREP2 AIF1
FCRLA TCP11L2 ATP6V1G2 NCF4 SCD5 PTPN22 NAPRT APOBEC3B LANCL1 GRIPAP1 EXTL1 C1orf54 ZNF579 OBSCN MYPOP RAB40B FBXW2 ZNF491 MKNK2 SYT12 IFI44 RNASE12 KIF3C PFKFB4 SPINT2
SYNE1 GJA5 TRAPPC9 TNKS TENT2 MFSD12 NEGR1 GIMAP8 MMAB SIGLEC9 PLCB2 MROH6 TNXB DNAI7 SPRED2 ACOT9 HOMEZ PEX11B TUBA1A ATP6V1B2 TMEM130 PITPNM1 ITM2C C22orf23 CSNK1G2
CD19 MOB3C PHLPP1 SPTBN4 OPLAH SIPA1L2 TENM2 ZNF703 DQX1 DLGAP4 FCGBP GPT ATAT1 GOLGB1 CNTN4 CCL25 CSTPP1 ATXN7L3 SEMA6B SPEG CTNS MOB3A RPS6KA2 ARNT2 GIT2
ZMAT1 GGN CD44 UBE2L6 LSAMP LTBP3 UNC5D SH2B1 TXLNB ZBED3 DYSF RAB43 TBC1D9B GTPBP2 JOSD2 ZNF439 ABHD17A PHETA1 CYTH4 SERINC1 PLTP SLC29A4 ZNF875 SMPD1 NFATC4
BRSK1 PLXNB1 MTURN TOB2 DNAJB2 SHKBP1 NFKB2 ITPRIP ARHGAP30 MAST3 CREB5 ADAM8 PRSS35 CADM3 MYLIP ANXA1 NLGN2 TMPRSS4 P2RX6 TCTN1 SSR4 CACNA1A GPRIN3 YPEL5 EPB41L1
FN1 PCBP4 EMP3 CARD6 CYTH2 ECM1 NECAB3 DDIT4 ANTXR2 TMC8 ARHGAP27 TIGIT DENND1C GPR63 CCPG1 ATF7IP STAT5A WDR37 TSPO GOLGA2 NDRG1 SYT3 PTPN6 ANO9 QPRT
BCAS3 TRABD PIK3C3 SMAD3 MYLK2 ARRB1 CSTB GPCPD1 SLC4A8 NPAS1 RNF44 POLD4 PBX2 MS4A7 KDM5B SNX25 SKAP2 CCNG2 DAAM1 IMPG2 PLCB3 ECHS1 LZTS1 FAM89B PRKCH
PLEK PISD SULT2B1 RHBDF1 DOCK10 CLSTN3 BST2 PNKP PLP2 TNF DGKD CITED2 CHD3 YIPF3 DDAH2 ARMCX6 IRF7 UBL7 CST3 HSD17B14 SURF1 SH3BGRL3 PIP5KL1 COL1A1 CHRM2
SHISA5 EPS8L2 APLP1 CLBA1 SEMA4A CDKN2B TNFAIP8L2-SCNM1 RND1 MYL5 PTPRCAP TREM1 ATP6V0E1 PORCN ATF5 TBC1D16 ZNF117 IL2RG HBP1 ATP11A RASAL3 KIFC2 MBNL2 RABEP2 ANKRD24 TKTL2
SIL1 ACTG1 SLC35A4 ZNF446 PDPN MBOAT7 RBM5 SLC75A1 SFXN3 GZMK FSTL4 MAP3K1 RPL3 ECM2 TJP3 SLFN5 PNPLA8 PRRT2 IER3 EEF1A1 ARL8A GYS1 TMEM100 INF2 SLC2A6
LMO4 CYB561A3 MEN1 BANK1 JUP MAP7D1 TMEM101 AZIN2 HID1 TP53INP2 SUCLG2 ZNF596 RPS11 SNX14 GBA2 TMEM8B TPRA1 TG ZNF467 ATP2C1 MAN1C1 ZMYND8 PLSCR3 SNCB KDM4A
CHST7 EXOC3L2 CGB3 STK38L USF1 RBM20 NBR1 AP5Z1 CHPF MAP9 ZNF513 RBMS2 CTDSP2 ARHGEF10L ZNF581 PRR36 FGD2 MVP ZNF385D TNFSF13 HAPLN4 FAM167A SHTN1 GMIP ZBTB48
SLC45A4 MYOCD MYO1G ISG15 DDX53 MYL4 PHF21A CILP2 WDR13 EIF4G3 PTK2B SIGIRR EFNA3 DLX1 LOC102723407 TM7SF2 PPP1R21 TGM5 SERPINE3 PRICKLE2 SOWAHD ADM2 PNPLA6 MAML3 KIFBP
ZNF395 HVCN1 H2BC21 RSRP1 UBTD1 TMEM25 QSOX1 ABCD1 FOXO3 MUC16 DHRS3 ZNF582 TRNP1 F8A1 MSRB2 RERGL KCNK10 NFE2 ARL16 SP7 CARD8 NUMA1 SSX5 ASMT SLC25A23
LANCL2 TECPR1 UCN2 LGMN STX7 SERPING1 MAPK11 DUSP10 CD53 NEK10 USP2 MLF2 NEDD9 ADAMTS10 RHBDF2 ZNF25 FZD2 MICAL1 PNKD RTL3 SLC25A14 BMAL1 PBXIP1 RHOQ ABCD2
NOTCH3 ARMH4 PCDHGA12 SPI1 LMBR1L OTOGL PGPEP1 FERMT2 ESYT1 IMMP2L PLPPR2 ADGRE5 ARID4B DOK2 CRYL1 PNRC1 EVI2A ITGB7 ZFHX2 SPARC IFI30 CAMK2A SYTL1 TMEM154 BMF
COQ8B CHML DOCK8 PLEKHA4 SERTAD3 CD28 FOXO4 AVPR2 S100A10 LDB2 KLHL24 MEF2C CA13 PDE6G PIK3IP1 CLHC1 THRA NFIL3 BCL6 ZNF618 HHAT SMIM24 MX2 CATSPER1 SAMD9L
WBP1

Down-regulated or lower (916):
AAAS, AARS1, AASDHPPT, ABCB10, ABCD3, ABHD17B, ABHD17C, ABHD3, ABTB3, ACCS, ACSL1, ACTL6A, ACTR5, ACTR6, ADA, ADAM9, ADAMTS17, ADAR, ADAT1, ADCY8, ADCY9, AEN, AFG2A, AHCTF1, AIDA,
AIMP1, AIRIM, AK2, ALDH18A1, ALKBH2, ALKBH8, ANGPTL2, ANKLE2, ANKRD11, ANKS6, ANO6, ANP32E, ANXA7, ARHGAP10, ARHGAP19, ARHGAP20, ARHGAP26, ARHGDIB, ARHGEF28, ARL6IP1, ARMC1, ASAP1, ASCC3, ASF1B, ASIC2,
ASPM, ASS1, ATAD2, ATAD5, ATP1A4, ATXN1L, AURKB, B2M, B4GALT2, BAG2, BAG4, BARD1, BBX, BCCIP, BCS1L, BEND4, BIRC5, BIVM, BLM, BLMH, BLNK, BLTP3A, BRCA1, BRCA2, BRD7,
BRI3BP, BRIX1, BTN3A2, BUB1B, C18orf54, C1orf174, C2orf69, C4orf46, C8orf88, CABLES2, CACYBP, CALM3, CAMKK2, CAMKV, CAND1, CANX, CARS1, CASP8AP2, CBFB, CBX5, CCDC117, CCDC15, CCDC150, CCDC66, CCDC82,
CCDC85C, CCDC86, CCDC93, CCNA2, CCNB2, CCNE2, CCNF, CCNJ, CCP110, CCT2, CCT4, CCT5, CCT6A, CD247, CD2AP, CD99, CDC20, CDC23, CDC25A, CDC45, CDC6, CDC7, CDCA4, CDCA5, CDCA7,
CDK1, CDK2, CDKN3, CDT1, CDV3, CEBPG, CECR2, CELF1, CENPE, CENPF, CENPH, CENPK, CENPN, CENPU, CENPW, CEP152, CEP41, CEP55, CEP78, CEP85, CETN3, CFAP20, CFDP1, CHAF1A, CHAF1B,
CHEK1, CHEK2, CHORDC1, CHRDL1, CHRFAM7A, CHRNA5, CHST3, CIAPIN1, CIP2A, CKAP2, CKAP2L, CKLF, CLCC1, CMSS1, CMTM4, CMTR2, CNNM3, CNST, COA1, COASY, COCH, COL6A3, COMMD3, COPRS, COPS8,
CPAP, CPSF6, CPSF7, CRY1, CRYBG3, CRYZ, CSE1L, CSTF2, CTCF, CTDSPL, CTDSPL2, CTNNAL1, CTNND1, CTPS1, CTSH, CYB5A, CYB5B, CYFIP1, DAAM2, DAB2IP, DAND5, DARS1, DARS2, DBF4, DCAF1,
DCAF13, DCAF17, DCK, DCLRE1B, DDIAS, DDR1, DDX1, DDX19A, DDX3X, DDX56, DEK, DENND1A, DEPDC1B, DERPC, DGKH, DHFR, DHX15, DHX37, DHX9, DIP2C, DIPK2A, DIRAS3, DIS3L, DLG1, DLGAP5,
DMAP1, DNA2, DNAAF5, DNAJA2, DNAJC2, DNAJC5, DNAJC6, DNMT1, DNPEP, DNTT, DOT1L, DPEP1, DPH2, DROSHA, DSCC1, DSN1, DTL, DTX1, DUS2, DYNLL2, E2F2, E2F8, EBNA1BP2, ECT2, EEIG2,
EIF2AK2, EIF2B3, EIF2S1, EIF2S2, EIF3B, EIF3J, EIF4G2, ELFN2, ELMO1, EME1, EMP2, ENOPH1, EPB41, EPB41L2, EPDR1, EPRS1, ERAP2, ERCC6L, ERI2, ERLIN2, ESD, EZR, FAIM, FAM124A, FAM169A,
FAM81A, FAN1, FANCA, FANCG, FANCI, FARSB, FBXO33, FBXO5, FCHSD2, FER, FGD1, FIGNL1, FKBP4, FLT3, FNIP2, FOCAD, FOXN2, FOXRED2, FTO, FUBP1, FUS, G2E3, G3BP1, GABPB1, GALNT18,
GAREM2, GARS1, GART, GAS2L3, GCLM, GCN1, GCSH, GDNF, GEMIN4, GEMIN5, GFI1, GGA2, GGCT, GINS1, GINS2, GINS3, GINS4, GLRX3, GMNN, GMPS, GNAZ, GNG11, GNPDA1, GNPNAT1, GOLM1,
GOT2, GPAM, GPATCH4, GPD1L, GPM6A, GPM6B, GPR180, GPT2, GRK2, GSTM1, GSTO1, GTF2H2, GTF2H2C_2, GTSE1, GUSB, GYG1, H2AZ2, HADH, HASPIN, HAT1, HAUS3, HAUS4, HAUS6, HAUS7, HELLS,
HERPUD1, HJURP, HLA-A, HLA-B, HLA-C, HLA-F, HLTF, HMGA1, HMGB1, HMGB2, HMGN2, HMOX2, HNRNPA3, HNRNPC, HNRNPD, HNRNPF, HNRNPL, HNRNPR, HNRNPU, HPDL, HPRT1, HSBP1, HSP90AB1, HSPA5, HSPD1,
HSPH1, HTR1F, HTR7, ICE2, ICMT, IDH3A, IFT56, IKZF3, IL4R, ILDR2, IPO4, IPO5, IPO7, IQCE, IQGAP2, IRF4, ISOC1, ITGB3BP, ITPRID2, JADE1, JADE2, JAKMIP1, JPH1, JPT2, KARS1,
KAZN, KCNA3, KCNJ12, KCNQ3, KCTD12, KCTD20, KDM3B, KHK, KHSRP, KIF11, KIF20A, KIF20B, KIF22, KIF23, KIF26A, KIF2C, KIF4A, KIFC1, KIRREL1, KLHL23, KLHL33, KLHL8, KMT5A, KNL1, KNOP1,
KNTC1, KPNA2, KTN1, LARP4, LBR, LDHA, LIMS1, LIN9, LMBRD2, LMNB1, LNPK, LOC102724560, LPGAT1, LPIN2, LRIG1, LRP8, LRR1, LRRC4, LRRCC1, LRTM3, LYAR, LYPLA1, LYRM7, LYSMD3, MAD1L1,
MAD2L1, MANF, MAP3K20, MAP4K5, MARS1, MARS2, MAT2A, MBNL3, MBOAT2, MCM10, MCM3, MCM4, MCM5, MCM6, MCM7, MCM8, MCUR1, MDC1, MELK, MGA, MIS18A, MIURF, MKI67, MKLN1, MKRN3,
MLKL, MMP12, MND1, MPHOSPH6, MPHOSPH8, MRE11, MRPL15, MRPL24, MRTO4, MSH2, MSTO1, MTAP, MTCL1, MTFP1, MTFR2, MTHFD1, MTHFD1L, MTHFD2, MTRR, MYBL2, MYH10, MYO18A, MYOZ3, MZT1, NAA15,
NAA16, NAA50, NAE1, NANS, NARS1, NASP, NCAPD2, NCAPG, NCAPG2, NCAPH, NCAPH2, NCBP1, NDC1, NECAB1, NEIL3, NEK4, NEMP1, NFATC3, NID2, NIP7, NIPBL, NKD2, NLN, NLRC5, NNT,
NOC3L, NOL11, NOL6, NOP14, NOP56, NOP58, NPR2, NRAS, NSD2, NSD3, NT5C2, NUCKS1, NUDC, NUDT21, NUF2, NUFIP2, NUP133, NUP188, NUP205, NUP50, NUP58, NUP88, NUP93, NUSAP1, OAF,
ORC6, OTUD3, OTUD6B, OTULIN, OXCT1, P4HA2, PA2G4, PABIR2, PAICS, PALS1, PAPOLA, PAQR4, PARPBP, PATL1, PAXIP1, PCBP1, PCGF5, PCMT1, PDIA2, PDIA6, PDLIM1, PDP2, PDS5A, PDS5B, PDSS1,
PGM2, PHACTR2, PHETA2, PHF10, PHF3, PHGDH, PHLDB2, PIEZO1, PIGW, PKMYT1, PKP4, PLK1, PLK4, PLPBP, PLS1, PM20D2, PMAIP1, PNN, PNO1, POC1A, POC5, POGLUT2, POLA1, POLD3, POLE2,
POLR1G, POLR2C, POLR2D, POU2AF1, PPARGC1B, PPFIBP2, PPIF, PPIH, PPM1E, PPM1F, PPP1CC, PPP1R15B, PPRC1, PRDX3, PRIM1, PRIMA1, PRKCB, PRMT2IP, PRMT3, PRMT5, PRPF19, PRPF38A, PRPF38B, PRPS1L1, PRR11,
PRR23E, PRRC2A, PRSS57, PSAT1, PSIP1, PSMA2, PSMA6, PSMC3, PSMD1, PSMD11, PSMD7, PSME2, PSMG1, PTAR1, PTBP1, PTBP3, PTGES3, PTGFRN, PTPMT1, PTPN18, PUDP, PUM3, PUS7, PYCR1, PYDC1,
QRSL1, QSOX2, RAB33B, RABEPK, RACGAP1, RAD21, RAD51, RAD51C, RAD51D, RAD54B, RAD54L, RAI14, RALGPS2, RAN, RANBP1, RASAL1, RASIP1, RASL10B, RAVER2, RBBP7, RBL1, RBM12, RBM27, RCC1, RCCD1,
RCL1, REV1, RFC2, RFC3, RFC4, RFC5, RFWD3, RGMA, RIBC2, RIOK1, RIOX2, RMI2, RMND5A, RNASEH2B, RNF169, ROCK2, RPA3, RPF2, RPIA, RPL7L1, RPP30, RPSA, RRM1, RRM2, RRP12,
RRP9, RUMY1, RUMY2, RUMY4, RYBP, SAAL1, SAE1, SAV1, SCARB1, SCML2, SEC14L3, SEC24A, SELENOI, SENP1, SEPTIN11, SEPTIN8, SERBP1, SERPINA2, SET, SF3B3, SFMBT1, SFXN1, SFXN4, SGO1, SGO2,
SHLD2, SHMT1, SHMT2, SHQ1, SKA2, SKA3, SLC16A1, SLC18B1, SLC19A1, SLC1A5, SLC20A1, SLC22A16, SLC25A15, SLC25A19, SLC25A2, SLC25A21, SLC25A32, SLC25A40, SLC26A2, SLC29A1, SLC35E3, SLC37A4, SLC3A2, SLC43A1, SLC43A3,
SLC6A6, SLC7A1, SLC7A3, SLC7A5, SLCO4A1, SLF1, SLF2, SLFN11, SLK, SMARCA5, SMC1A, SMC3, SMC4, SMCO4, SMG8, SNRPA1, SNRPB, SNTB2, SP4, SPATA13, SPATS2L, SPC24, SPC25, SPCS3, SPDL1,
SPTBN2, SPTY2D1, SREK1, SRPK1, SRSF1, SRSF10, SRSF7, SSB, SSX2IP, STAG2, STIP1, STRBP, STT3B, STXBP5L, SUV39H1, SUV39H2, SUZ12, SVIL, SYNE2, TAF1A, TAF1D, TAF9B, TARDBP, TASL, TASOR2,
TCEA1, TCERG1, TCF19, TCL1A, TCOF1, TCP1, TEAD4, TENT4A, TEX15, TEX30, TFAM, TFR2, TFRC, THAP12, THAP9, THUMPD2, TIMELESS, TIPIN, TK1, TMED5, TMEM106C, TMEM170A, TMEM185B, TMEM209, TMEM64,
TMPO, TMX1, TNFRSF8, TNPO1, TNS3, TOP2A, TOPBP1, TOX3, TPM2, TPX2, TRA2B, TRAF3, TRAPPC2L, TREX1, TRIM14, TRIM2, TRIP13, TSLIG3A, TTC27, TTF2, TTLL12, TUB, TUBA1B, TUBB, TUBGCP3,
TUBGCP4, TUBGCP5, TWNK, TXLNG, TYMS, U2AF2, UBA2, UBE2V2, UBL4A, UBN1, UFD1, UGCG, UMPS, UNG, UNKL, UPF2, URB2, USP1, USP13, USP32, USP37, USP49, USP54, UTP20, UTP4,
VDAC3, VEGFA, VPREB1, VPS13A, VRK1, VTA1, WDHD1, WDR43, WDR46, WDR5, WDR76, WDR77, WEE1, WLS, WWC1, XBP1, XPO1, XPO5, XPOT, XRCC2, XRCC6, YARS1, ZBTB2, ZBTB44, ZC3H14,
ZC3H7B, ZC3H8, ZDHHC18, ZDHHC20, ZFP1, ZFP36L2, ZNF22, ZNF222, ZNF311, ZNF367, ZNF594, ZNF660, ZNF704, ZNRF3, ZRANB2, ZWILCH

Study: GSE97352
